# A549 PREDNISONE 1ΜM 24H

Organism: Homo sapiens
Source: Enrichr library Sciplex Drug Perturbation Signatures 2025
Set type: genes differentially expressed after treatment with a drug or compound
Resource: https://jaspar.elixir.no/

Up-regulated or higher (500):
AARS1, ABCB8, ABCC2, ABR, ABTB2, ACBD6, ACLY, ACTG1, ACTN4, ACTR2, ADAM10, ADGRG6, ADIPOR2, AFTPH, AHNAK2, AKAP12, AKR1B10, ALDH3A1, ALDH3A2, ALG13, ALPK1, ANAPC7, ANKH, ANKLE2, ANKMY1,
ANKRD13D, ANLN, ANO10, ANXA1, AREG, ARHGAP11A, ARHGAP11B, ARHGAP21, ARHGAP24, ARID2, ARL15, ARL6IP1, ARTN, ASAP1, ASF1B, ASPH, ASPM, ASTN2, ASXL2, ATAD2, ATF6, ATF7IP, AURKA, BAG1, BAZ1B,
BCAS4, BCLAF1, BCOR, BNC2, BNIP2, BRCA1, BRD1, BRIP1, BTBD7, C2CD3, CACNA2D1, CAND1, CANT1, CAPZB, CASP8AP2, CAVIN1, CBX5, CCDC150, CCDC57, CCDC85C, CCDC92, CCM2, CCND3, CCT7, CD81,
CDC42BPB, CDKAL1, CELSR1, CENPB, CENPF, CENPP, CEP170, CEP350, CERS6, CHCHD3, CHEK1, CHML, CLASP1, CLIP1, CLTC, CMIP, CMSS1, CNIH1, CNKSR2, CNOT1, CNOT4, COL5A2, COPG2, COX15, CSE1L,
CSGALNACT1, CSPP1, CSTF3, CTNNA1, CUEDC1, CYBA, DAZAP1, DCAF7, DCBLD2, DCLK2, DCLRE1C, DCP2, DDI2, DDIAS, DENND5B, DGKG, DHRS3, DIAPH2, DIPK1A, DLGAP5, DMAP1, DNAJC6, DNASE1, DPYSL2, DTL,
DTNB, DYNC1LI2, EIF2S1, EIF3A, EIF3M, EIF4B, EIF5AL1, EIPR1, ELOVL5, ENO1, EPDR1, EPRS1, EREG, ESYT2, EXOC6B, EXOSC1, EYA4, FAM222B, FANCB, FANCM, FASN, FBXO5, FCHSD2, FGD6, FKBP10,
FLNB, FOCAD, FTL, FUBP3, GALNT10, GALNT11, GALNT2, GAPDH, GAPVD1, GATAD2B, GATD1, GDE1, GDI2, GET3, GLIS3, GNAQ, GPATCH4, GPBP1, GPBP1L1, GPC6, GPX2, GSTK1, GTF2B, GTF2IRD1, GTF3C1,
GXYLT1, HDAC8, HECTD1, HELLS, HERC2, HIGD2A, HLCS, HMGB1, HMMR, HNRNPH1, HSP90AA1, HSPA4, HSPD1, HSPH1, IARS1, IBTK, IFT81, IGF2BP1, IGHMBP2, IGSF11, IKBKB, IL6ST, IMMP2L, INTS2, ITFG1,
ITM2B, ITSN2, KAT6A, KCTD1, KHDRBS1, KIAA0753, KIF18A, KIF20B, KIF23, KIF5B, KLHL5, KMT2A, KNOP1, KPNA4, KPNB1, KRT18, KRT19, KRT7, KRT8, KRT81, L3HYPDH, LAMP1, LARP1, LASP1, LCLAT1,
LDHA, LDHB, LDLR, LIN9, LITAF, LMNA, LMNB1, LMNB2, LRIG1, LRP6, LRRFIP1, MAP3K14, MAPKAP1, MARK2, MARK3, MAST2, MBD4, MCM10, MCM6, MED13, MED27, MEGF9, METTL15, MGA, MICAL3,
MINK1, MKI67, MMS22L, MPHOSPH9, MPP2, MPRIP, MRC2, MRPS21, MRRF, MRTFA, MRTFB, MSH2, MTHFD1, MTMR12, MYBBP1A, MYO10, MYO1B, MYO1D, MYO5C, N4BP1, NACC2, NAP1L1, NAT8, NAV3, NAXE,
NBAS, NCAPD2, NCAPG2, NCOA6, NCOA7, NCOR1, NDUFAF6, NDUFAF8, NEK1, NIN, NMRAL1, NMT1, NOLC1, NONO, NOP56, NOP58, NOTCH3, NPEPPS, NR6A1, NRCAM, NRG2, NRIP1, NRP1, NSRP1, NT5C3A,
NUDT19, NUMB, NUP153, NUSAP1, NUTF2, NXN, OGT, OIP5, OSBPL9, PA2G4, PACSIN2, PBRM1, PDCD11, PDE10A, PDE4B, PDE4D, PEAK1, PERP, PFAS, PFN1, PGAP1, PHF20, PIEZO1, PIGL, PITPNC1,
PKP4, PLEC, PLEKHA6, POFUT1, POLA2, POLDIP3, POLK, POLR2L, POTEF, PPHLN1, PPIG, PPM1B, PPP1R10, PPY, PRKCA, PRR11, PSD3, PSMA7, PSMB4, PSMD4, PSMD5, PSMD8, PTGES2, PTK2B, PTPN4,
PUM3, PUS7, R3HDM1, RAB18, RAD23B, RAD51B, RANBP17, RANBP2, RAPGEF1, RARB, RASSF3, RBL1, RBM15, RBSN, RESF1, RFX7, RHOA, RICTOR, RIOK1, RNASE3, RNF168, RNF43, ROBO1, ROCK2, RPH3AL,
RPL12, RPL31, RPL32, RPL39, RPL4, RPLP2, RPS15, RPS17, RPS2, RPS21, RPS23, RPS24, RPS29, RTN3, RXYLT1, RYBP, S100A10, SACK1H, SAE1, SAP18, SCAPER, SCFD2, SCLT1, SCYL2, SDC1,
SEC13, SEC63, SEMA3A, SEMA3C, SEPTIN9, SERPINE1, SETD5, SHCBP1, SIK3, SKIL, SLC22A23, SLC2A1, SLC7A7, SMC4, SMG6, SMG7, SMIM13, SNRPB, SPATA17, SPPL3, SPTBN1, SSH2, ST3GAL5, STRBP, SUCO,
SUZ12, TACC2, TACR1, TAF3, TASOR2, TBC1D23, TBC1D5, TBCE, TCF7L2, TFDP2, TIMELESS, TK1, TKT, TLK2, TMEM135, TNPO3, TOMM40, TOP2A, TOPORS, TPCN1, TPX2, TRA2A, TRAM1, TRIM27, TRIM56,
TRIML2, TTC27, TUBA1B, TUBB, TUG1, U2SURP, UACA, UBC, UBE2R2, UBXN4, UGDH, ULK1, UQCRH, VDAC3, VEZT, VIM, VKORC1L1, VMP1, VPS53, VPS8, VRK2, WAPL, WASF2, WBP11, WDR72,
WWC1, WWP2, WWTR1, XPO4, YARS2, YME1L1, YTHDC2, YTHDF2, YWHAB, YY1AP1, ZBTB35, ZC3H13, ZC3H3, ZCCHC7, ZFC3H1, ZFP36L1, ZFR, ZMYND8, ZNF106, ZNF207, ZNF43, ZNF532, ZNF586, ZNF592, ZNF638

Down-regulated or lower (500):
HMBOX1, TFB2M, PCDHB16, SLTM, FAM234A, TMEM230, RNASE1, TCP11L1, IGF2BP3, SYNRG, NAA25, MYO1E, TSLIG1, ETV6, MAP7, PATJ, TNFRSF10B, RPS19, CASD1, SLC23A1, CEACAM6, RPLP1, RPL29, LPGAT1, KIF13A,
CNKSR3, DENND4A, MLPH, TACC1, MPP3, RFX2, MGLL, ZSWIM6, TTC28, MLLT3, PLEKHA5, AP3B1, USP36, TRIO, NOSTRIN, PTK2, NEDD9, ZZZ3, BMPR1B, TM4SF20, TNRC6B, AFF1, SNX4, CTBP2, BCAS3,
CRK, ANKRD17, SEC31A, SLPI, ATP2B1, GPRC5A, FAU, ITGB1BP1, PPFIA1, GRAMD1B, ARHGEF28, CLIC4, TFPI, RNF130, PARD3B, TALDO1, MAP4K3, COX6A1, AP1G1, TUBD1, KANK1, KMT2C, SEPTIN6, TM4SF1, UBE2H,
BRD4, ARID4B, SEC23A, PTPRK, RPS14, KIF13B, USP9X, PTPRM, BIRC6, PM20D1, SRGAP1, PEX14, DNMBP, RAPGEF2, DYNC1H1, SPOPL, EVA1C, ATP1B1, RNF213, SETDB1, GRAMD1A, RASA2, NECTIN2, RAD21, HNRNPUL1,
TPR, MAP1B, FGB, LMO7, RAP1GAP2, BICC1, PLPP1, DENND4C, RPN2, MED13L, ATM, HSP90B1, AFF4, KDM4C, TOM1L1, EPHX1, HIPK2, CEP112, UBAP1, DNAAF9, PCLO, P4HB, STXBP4, SLC39A11, TTL,
SRSF4, AGFG1, ATRX, ARHGAP18, SETBP1, RHPN2, CHMP2B, RNF138, RBMS1, NR1D2, KDM5B, PPIB, SF3B1, ZFHX3, ASH1L, ZFAND6, CA12, MUC5AC, PHLPP1, MTUS1, ZNRF1, MAML3, RPL13A, CAMKMT, ERRFI1,
EZR, FRS2, CSTPP1, KMT2E, PRC1, TMEM143, ABCC4, PCMTD1, COG5, TTC17, SLC25A43, RBM28, HNRNPC, SMG1, RBFOX3, NSD1, KYNU, TNFRSF1A, POC1B, APPBP2, FBXO11, SOS2, VCP, GRB10, PLS1,
CALU, PPP1R9A, MUSK, RPL30, GART, MLXIP, NUP98, AKR1C1, SERINC5, ATXN1, SMURF1, GCLC, RALGAPA2, YWHAQ, MUC5B, RHEB, NOL10, FBXO21, PPP1R13B, TNRC6A, TMEM41B, PLAUR, EGR1, STK38, MECP2,
N4BP2L2, BABAM2, NPAS2, XPR1, BCL2L1, ICE2, RC3H1, CARM1, GOLGA2, NGLY1, CNTN1, HIF1A, COL27A1, KLHL20, SECISBP2L, CSNK1G3, GNPTAB, OPHN1, LMBR1, LIPH, NCOA3, EHBP1, GCC2, SUMF1, SLA2,
RREB1, CDS2, FOSL1, STK24, PTBP3, POM121, FGA, SSR2, UBASH3B, TCF12, TGOLN2, ARF4, FOXK1, MAGI2, PCSK5, RRAS2, APP, FAF1, HIBADH, PHF21A, XIAP, LRP12, SLC38A1, GBE1, FOXP1,
RFX3, PPFIBP1, LRMDA, MYDGF, TDG, RFK, RPS11, STAG2, SMOC1, FN1, NINL, TRPC4AP, CD99L2, SLC1A4, EPN2, SLC25A2, TM9SF3, METAP2, SLC12A2, CEMIP, GSE1, ALCAM, AKIRIN1, PAPPA, TRIP12,
HM13, MARCKS, ERICH1, ARHGAP29, TRPC1, AUTS2, RARRES1, LRP10, NFAT5, SLC38A2, RNF145, THADA, ARFGEF1, ITGB5, ULK4, CCDC12, NQO1, TOP1, TMEM164, GLG1, RBM6, CDYL, CP, IDE, SREBF2,
USP32, UBE2G1, RAB1A, PTPRF, PPP3CA, FGG, COG4, ARHGAP26, RBM39, FYCO1, CORO2A, GALNT15, TMEM156, RERE, GARRE1, ELF2, STT3B, MGST3, TNKS2, CTSD, CST3, DSPP, TP63, AKR1B1, RDH11,
BICD1, ATXN3, TFRC, RAI1, LRP5, KDELR1, ACYP2, ARHGAP44, MYADM, IDH1, ZHX2, BASP1, UBR4, RPS16, SNX27, BAIAP2L1, RAPH1, EPB41, TAOK1, RDX, EPS8, ITSN1, FSTL4, ARHGAP42, SHTN1,
ERCC1, SYT1, MKLN1, TNFSF15, GPR39, FBXO34, IQGAP2, GRK3, S100PBP, WIPF1, PARVA, SCN9A, ITPRIPL2, YWHAZ, ARIH1, ABCC3, BMP6, JMJD1C, ZBTB38, ELF3, PAN3, MFSD6, SSR1, RAB6A, EDARADD,
ACBD3, DNAJC10, PHLPP2, CNTNAP3B, PPARG, LOC112694756, RRBP1, PIGU, RBM47, YWHAG, HNRNPL, SURF4, MRPL13, MCU, CLIP2, SLC35F3, THSD4, ST6GAL2, JUP, ATP1B3, DGKD, PER2, PDE8A, EFNA5, PLD5,
RPS6, NRG1, RIOK3, LGR4, BIN3, AGAP1, STX3, UBTD2, SND1, TM9SF4, LRP8, PCNX2, GALNT1, ATP11C, DLGAP4, WDR36, RPS8, PTGR1, ARHGEF2, WAC, PLCH1, ABCC1, AGR2, HLA-A, ANXA4,
RPS6KA3, PLA2G4A, CHD9, CPLANE1, LSM14A, TMOD3, SPATA6L, THRB, CAPN2, KIF1B, TPM4, YWHAE, PAWR, CLDN2, UIMC1, SQSTM1, ARPP19, PTGS2, CTPS2, EPB41L4A, DHX9, ANK3, LPAR1, PARD3, WIPF2,
LMTK2, RAB10, DGKH, CACNA1D, SCD, RPTOR, RIN2, SPRED1, NR4A2, KIAA0319, PSME4, FAM107B, POGZ, ANO6, CYP2S1, ARMC8, POU2F1, ALDH1A1, COMMD1, ZNF33A, CUX1, ARRB1, CREBBP, NFIA, GRN,
CIAO2A, MICU1, AKR1C2, SRRM1, ZMYM2, GPCPD1, PELI1, DUSP16, EXOC6, ERC2, CLMN, AXL, LUC7L3, ARFGEF3, CPT1A, PLD3, AKAP8, LRRK2, SRRM2, SOAT1, NCOA1, VTI1A, CATSPERB, NBEAL1, AVPI1
